# PCNX1

Organism: Homo sapiens
Source: Harmonizome dataset CM4AI KOLF21J CRISPRi Gene Perturbation Atlas
Set type: gene perturbation
Association: gene-gene perturbation associations by differential expression of gene A following perturbation of gene B
Measurement: gene expression by RNA-seq

pecanex 1 (NCBI Entrez Gene Database, 22990)

Increased expression (268):
PCDHA1, CTRL, LRRTM1, IGFL3, PPARG, HCRTR1, TNFRSF6B, TRIM17, MUC1, PCDHB4, PCDHB1, TNNI1, TNNI2, MS4A4E, VWA5B1, ZNF436, RLBP1, TSSK3, MYT1L, SIX1, HRH1, LDHD, CRYAB, CST11, CFAP74,
CARD18, SLC5A9, TMEM151B, SSTR1, RASSF10, OXTR, TMEM79, DLX4, PRSS35, ATP8B4, TMEM82, NUDT18, NPIPA3, BRICD5, BMP2, ITGB1BP2, SPN, GADL1, CXCL2, ADTRP, AADACL3, PAX5, C6orf58, OLIG3, TNC,
TNFSF13, SNAP25, NAGS, CC2D2B, SLC39A5, NRROS, LOC105378220, SPMIP11, H4C1, H3-5, MCHR1, CAPN9, PNLIPRP1, LDB3, ACTA2, PLCZ1, LMNTD2, OR9H1, SMPX, IGSF23, VEGFD, CARMIL3, IL6ST-DT, AGA-DT, CSP2,
IFT70B, SHISAL2A, ACP7, CFAP90, IHO1, TEX55, DHFR2, ALKAL1, GBA1, PROC, PROZ, XKR3, FAM186B, LEF1, MYH15, ADGRG1, STYK1, OR2AT4, PTP4A1, LDHAL6A, SCN10A, KCNG2, CLDN5, ZFP28, SPDYC,
S100P, TSPAN8, F5, CNTN3, LRRN4CL, PXDC1, NPIPB7, GDF5, OR2D3, PGA5, RBM46, CACNG2, ZFP3, CCDC81, ABCA10, TMEM132E, RHPN1, CH25H, GRIN1, NLRC3, KLHL1, JAKMIP1, SLC7A9, TMEM204, SPINK9,
LRRC43, TMEM102, KRT7, ACKR3, LIMS2, STMND1, SLC24A4, KMO, FOSB, KPNA7, PAG1, CAV2, NCR3LG1, CLEC4F, CCDC22, SPATA18, PLA2G2A, ESPNL, ADAM11, LMX1B, WNT4, PSMB9, LRRC27, NLRP14, ITGAD,
ABLIM3, GFY, EFCC1, ENTPD2, HCLS1, TMEM130, SERPINA5, KISS1, AGER, PEX11G, LYPD5, GPHA2, CYP2D6, C3orf49, ANGPTL3, GALNT15, R3HDML, RHOJ, FXYD2, SYTL3, ATP6V0D2, ALLC, BTBD18, SLIT1, LOXL4,
PGM5, MS4A12, POPDC2, IL17B, OTOGL, MMP13, LCP2, PANO1, ZNF214, NKD2, BLOC1S3, KCTD11, ATAD3C, FGF8, ANKRD44, TGM1, GPR78, PAGE2B, IL18R1, WFDC10A, ACAP3, C1orf74, DDX60L, CLU, TMEM150C,
CDK5, ZNF613, KLHDC8A, NHLH2, SLC1A2, GPCPD1, FER, KLHL8, NR5A2, RTF1, SHANK2, ETNPPL, SPIN4, PRRG1, GPR87, ATP8A1, TARBP1, MAP3K12, VASH2, LRRC42, ABCD3, IDH1, COL4A5, TMEM128, ME3,
TFAP2E, LRFN5, TMEM192, MLLT1, AR, RAB9B, ENOPH1, ZNF383, LSM10, ZNF35, EIF2S2, BRD4, ARPC3, AP3M1, SEZ6, NEURL2, CFAP418, EGFL8, SLC35G1, CHGB, CCKBR, DNAJC30, DESI1, ACP2, CCK,
CFAP95, TSPYL1, INVS, NPM3, UHRF2, PSMC3, RPS29, MBP, GLRX2, CGGBP1, PLTP, PLEKHA8, SPICE1, OPA1, TNFRSF10D, RBFOX1, TRIM4, KCNQ1

Decreased expression (145):
- SERTAD3 (SERTA domain containing 3)
- GPR183 (G protein-coupled receptor 183)
- CNKSR1 (connector enhancer of kinase suppressor of Ras 1)
- PIK3C2B (phosphatidylinositol-4-phosphate 3-kinase catalytic subunit type 2 beta)
- CAT (catalase)
- PLCB1 (phospholipase C beta 1)
- MAP7D2 (MAP7 domain containing 2)
- MALRD1 (MAM and LDL receptor class A domain containing 1)
- ATP2C2 (ATPase secretory pathway Ca2+ transporting 2)
- ENC1 (ectodermal-neural cortex 1)
- NAGA (alpha-N-acetylgalactosaminidase)
- MFSD1 (major facilitator superfamily domain containing 1)
- CCPG1 (cell cycle progression 1)
- PPT2 (palmitoyl-protein thioesterase 2)
- PRH1-TAS2R14 (PRH1-TAS2R14 readthrough)
- CACNB3 (calcium voltage-gated channel auxiliary subunit beta 3)
- CCDC30 (coiled-coil domain containing 30)
- VPS37D (VPS37D subunit of ESCRT-I)
- KCNK13 (potassium two pore domain channel subfamily K member 13)
- RNASEL (ribonuclease L)
- GPD1L (glycerol-3-phosphate dehydrogenase 1 like)
- NALCN (sodium leak channel, non-selective)
- GAD2 (glutamate decarboxylase 2)
- TP53TG5 (TP53 target 5)
- CCDC160 (coiled-coil domain containing 160)
- FAM86B2 (family with sequence similarity 86 member B2)
- LBP (lipopolysaccharide binding protein)
- IQUB (IQ motif and ubiquitin domain containing)
- RASD2 (RASD family member 2)
- KCNAB3 (potassium voltage-gated channel subfamily A regulatory beta subunit 3)
- ZNF572 (zinc finger protein 572)
- CTU1 (cytosolic thiouridylase subunit 1)
- NR1I2 (nuclear receptor subfamily 1 group I member 2)
- CUL9 (cullin 9)
- COL6A6 (collagen type VI alpha 6 chain)
- CES3 (carboxylesterase 3)
- SBK2 (SH3 domain binding kinase family member 2)
- PLEKHG4 (pleckstrin homology and RhoGEF domain containing G4)
- WDR81 (WD repeat domain 81)
- SLC46A1 (solute carrier family 46 member 1)
- PCDHB3 (protocadherin beta 3)
- ID4 (inhibitor of DNA binding 4)
- MICALL2 (MICAL like 2)
- C17orf114 (chromosome 17 open reading frame 114)
- KCNH6 (potassium voltage-gated channel subfamily H member 6)
- FBXO32 (F-box protein 32)
- DUSP28 (dual specificity phosphatase 28)
- TMCC2 (transmembrane and coiled-coil domain family 2)
- FRZB (frizzled related protein)
- TSPAN10 (tetraspanin 10)
- SDR42E1 (short chain dehydrogenase/reductase family 42E, member 1)
- EFCAB5 (EF-hand calcium binding domain 5)
- S100Z (S100 calcium binding protein Z)
- PKHD1L1 (PKHD1 like 1)
- UPK1A (uroplakin 1A)
- DRD4 (dopamine receptor D4)
- B9D2 (B9 domain containing 2)
- PCDHGB1 (protocadherin gamma subfamily B, 1)
- EPN3 (epsin 3)
- ATP7A (ATPase copper transporting alpha)
- SNX10 (sorting nexin 10)
- WASHC2C (WASH complex subunit 2C)
- RBM4B (RNA binding motif protein 4B)
- VAT1L (vesicle amine transport 1 like)
- RNF123 (ring finger protein 123)
- PABIR1 (PP2A Aalpha (PPP2R1A) and B55A (PPP2R2A) interacting phosphatase regulator 1)
- ENPP2 (ectonucleotide pyrophosphatase/phosphodiesterase 2)
- ITPRIPL2 (ITPRIP like 2)
- HAUS7 (HAUS augmin like complex subunit 7)
- NUDT14 (nudix hydrolase 14)
- ABCG1 (ATP binding cassette subfamily G member 1)
- USE1 (unconventional SNARE in the ER 1)
- MED28 (mediator complex subunit 28)
- ZNF746 (zinc finger protein 746)
- GSDME (gasdermin E)
- PRSS48 (serine protease 48)
- RNGTT (RNA guanylyltransferase and 5'-phosphatase)
- PAN2 (poly(A) specific ribonuclease subunit PAN2)
- PPOX (protoporphyrinogen oxidase)
- GBGT1 (globoside alpha-1,3-N-acetylgalactosaminyltransferase 1 (FORS blood group))
- ST6GALNAC4 (ST6 N-acetylgalactosaminide alpha-2,6-sialyltransferase 4)
- ZHX2 (zinc fingers and homeoboxes 2)
- PUM3 (pumilio RNA binding family member 3)
- MTCL1 (microtubule crosslinking factor 1)
- NAA30 (N-alpha-acetyltransferase 30, NatC catalytic subunit)
- RPF1 (ribosome production factor 1 homolog)
- CLDN1 (claudin 1)
- ZNF860 (zinc finger protein 860)
- MDH1 (malate dehydrogenase 1)
- PPP1R3B (protein phosphatase 1 regulatory subunit 3B)
- SLAIN1 (SLAIN family member 1)
- CCSAP (centriole, cilia and spindle associated protein)
- ZNF71 (zinc finger protein 71)
- ARV1 (ARV1 fatty acid homeostasis modulator)
- RECQL (RecQ like helicase)
- C18orf54 (chromosome 18 open reading frame 54)
- PARP16 (poly(ADP-ribose) polymerase family member 16)
- ZNF615 (zinc finger protein 615)
- FGD4 (FYVE, RhoGEF and PH domain containing 4)
- C1orf226 (chromosome 1 open reading frame 226)
- TUBD1 (tubulin delta 1)
- RASSF1 (Ras association domain family member 1)
- UBE2J1 (ubiquitin conjugating enzyme E2 J1)
- ORC1 (origin recognition complex subunit 1)
- ZNF75A (zinc finger protein 75A)
- ABCF3 (ATP binding cassette subfamily F member 3)
- CCDC71 (coiled-coil domain containing 71)
- SAMD4A (sterile alpha motif domain containing 4A)
- PDSS1 (decaprenyl diphosphate synthase subunit 1)
- FBXO34 (F-box protein 34)
- SIRT6 (sirtuin 6)
- PAQR4 (progestin and adipoQ receptor family member 4)
- PCGF1 (polycomb group ring finger 1)
- DHCR7 (7-dehydrocholesterol reductase)
- EFL1 (elongation factor like GTPase 1)
- RNF180 (ring finger protein 180)
- RPL7 (ribosomal protein L7)
- CMC4 (C-X9-C motif containing 4)
- NCAPG2 (non-SMC condensin II complex subunit G2)
- DCAF16 (DDB1 and CUL4 associated factor 16)
- CDS1 (CDP-diacylglycerol synthase 1)
- TELO2 (telomere maintenance 2)
- CD320 (CD320 molecule)
- EIF3K (eukaryotic translation initiation factor 3 subunit K)
- SPTLC1 (serine palmitoyltransferase long chain base subunit 1)
- MMP25 (matrix metallopeptidase 25)
- RMP24 (ribonuclease MRP subunit p24)
- CWF19L2 (CWF19 like cell cycle control factor 2)
- ITGB3BP (integrin subunit beta 3 binding protein)
- GTSE1 (G2 and S-phase expressed 1)
- DPM2 (dolichyl-phosphate mannosyltransferase subunit 2, regulatory)
- FNBP1L (formin binding protein 1 like)
- ZNF22 (zinc finger protein 22)
- NASP (nuclear autoantigenic sperm protein)
- EVA1C (eva-1 homolog C)
- APIP (APAF1 interacting protein)
- SLC35D2 (solute carrier family 35 member D2)
- ZBTB45 (zinc finger and BTB domain containing 45)
- TCEAL8 (transcription elongation factor A like 8)
- RABEPK (Rab9 effector protein with kelch motifs)
- COL14A1 (collagen type XIV alpha 1 chain)
- PITPNM2 (phosphatidylinositol transfer protein membrane associated 2)
- NR2E3 (nuclear receptor subfamily 2 group E member 3)
- COX6B2 (cytochrome c oxidase subunit 6B2)
- TCTN2 (tectonic family member 2)
